CPC006 VCAP 6H-perhexiline maleate-10.0
Homo sapiens, Enrichr library LINCS L1000 Chem Pert

Set type: genes differentially expressed after treatment with a drug or compound
Resource: https://clue.io/

Up-regulated or higher (92):
ABL1, ADCY9, ADH5, AKAP8, APOE, ARHGAP28, ATRX, BATF, BAX, BLTP1, BUB1, C6orf47, CA12, CA14, CACYBP, CAPN7, CAPN9, CASQ2, CBFA2T2, CBLL1, CCL25, CDC20, CDC25B, CDH3, CDHR1,
CDK2, CDS2, CFAP45, CFAP68, CHMP2B, CHRDL1, CHRND, CIZ1, CLCN7, CLEC4A, CLPX, CLTA, COL1A1, COPZ1, CPNE1, CRISP1, CUL4B, DCPH1, DICER1, DLGAP1, DLGAP4, DNAJC9, DSG2, EDA, EP400,
EPOR, EPPK1, EPRS1, ERLIN1, ETS2, F10, FAIM, FBXL6, FUT9, GFPT2, GHR, GMNN, GNAS, GNB5, GPR12, GULP1, HK2, HSPH1, IGFBP1, JUN, LOXL1, MAP7D1, MELK, MSH6, MVB12B,
NAXD, NIPSNAP1, NOTCH1, NPHP4, PCNX4, PTGER4, PTK2B, PWP1, S100A13, SLC27A3, SPP1, STX1A, SYK, TAPBPL, TLCD3A, TRIM13, ZNF586

Down-regulated or lower (25):
- ABHD2 (abhydrolase domain containing 2, acylglycerol lipase)
- ALDH6A1 (aldehyde dehydrogenase 6 family member A1)
- ARHGAP26 (Rho GTPase activating protein 26)
- ATF4 (activating transcription factor 4)
- BBS7 (Bardet-Biedl syndrome 7)
- BCL7A (BAF chromatin remodeling complex subunit BCL7A)
- DNAL4 (dynein axonemal light chain 4)
- DPP6 (dipeptidyl peptidase like 6)
- DTNA (dystrobrevin alpha)
- FKBP4 (FKBP prolyl isomerase 4)
- GGA1 (golgi associated, gamma adaptin ear containing, ARF binding protein 1)
- GPC4 (glypican 4)
- HNRNPH2 (heterogeneous nuclear ribonucleoprotein H2)
- HS3ST1 (heparan sulfate-glucosamine 3-sulfotransferase 1)
- JADE2 (jade family PHD finger 2)
- LOC100170939
- LPGAT1 (lysophosphatidylglycerol acyltransferase 1)
- NOC2L (NOC2 like nucleolar associated transcriptional repressor)
- NRXN2 (neurexin 2)
- PDE4DIP (phosphodiesterase 4D interacting protein)
- PPIA (peptidylprolyl isomerase A)
- PPP2R5D (protein phosphatase 2 regulatory subunit B'delta)
- RXYLT1 (ribitol xylosyltransferase 1)
- SESN1 (sestrin 1)
- SNHG20 (small nucleolar RNA host gene 20)
